Organism: Homo sapiens
Source: Enrichr library LINCS L1000 Chem Pert
Set type: genes differentially expressed after treatment with a drug or compound
Resource: https://clue.io/

Up-regulated or higher (39):
CD55 ZNRF4 ADH5 ZZEF1 ZSCAN16 CD40 COPZ2 ABCC8 MELK C5 ZYX GRID2 PRKAR1B ZNF93 ZNHIT1 ASRGL1 ARHGAP35 ZNHIT2 ZP2 ZNF84 PHGDH SLC27A3 ZNHIT3 ZPBP GYS1
FAM149B1 ZSCAN12 ZNF787 ZNF783 DOCK9 ZNF839 ZNF79 ARHGAP33 CREM ZRSR2 EN1 ZNHIT6 CPS1 POLR1HASP

Down-regulated or lower (13):
APMAP ATP2C1 BNC2 CDX1 COPS7B COPS8 IL22RA1 KLF3-AS1 KLHL26 NPM1 PTGES TMEM230 UBR7

Set: CPC020 HT29 6H-BRD-K77877933-10.0
